Set: CPC006 H1299 6H-mk-0591-80.0
Species: Homo sapiens
Database: Enrichr library LINCS L1000 Chem Pert
Set type: genes differentially expressed after treatment with a drug or compound
Resource: https://clue.io/

Up-regulated or higher (92):
- AAK1 (AP2 associated kinase 1)
- ABCA1 (ATP binding cassette subfamily A member 1)
- ADCY2 (adenylate cyclase 2)
- ADCYAP1 (adenylate cyclase activating polypeptide 1)
- ADH5 (alcohol dehydrogenase 5 (class III), chi polypeptide)
- AKR1C3 (aldo-keto reductase family 1 member C3)
- ALDOB (aldolase, fructose-bisphosphate B)
- ALG8 (ALG8 alpha-1,3-glucosyltransferase)
- APOE (apolipoprotein E)
- ARHGAP12 (Rho GTPase activating protein 12)
- ARID1A (AT-rich interaction domain 1A)
- ARID5A (AT-rich interaction domain 5A)
- B9D2 (B9 domain containing 2)
- BNIP3L (BCL2 interacting protein 3 like)
- BTF3P11 (basic transcription factor 3 pseudogene 11)
- C11orf71 (chromosome 11 open reading frame 71)
- C2CD5 (C2 calcium dependent domain containing 5)
- CACNG4 (calcium voltage-gated channel auxiliary subunit gamma 4)
- CACNG5 (calcium voltage-gated channel auxiliary subunit gamma 5)
- CCDC59 (coiled-coil domain containing 59)
- CCL25 (C-C motif chemokine ligand 25)
- CCT8 (chaperonin containing TCP1 subunit 8)
- CDH3 (cadherin 3)
- CDHR1 (cadherin related family member 1)
- CETN1 (centrin 1)
- CFH (complement factor H)
- COL8A2 (collagen type VIII alpha 2 chain)
- CPA4 (carboxypeptidase A4)
- CRTC3 (CREB regulated transcription coactivator 3)
- CRY2 (cryptochrome circadian regulator 2)
- CTNNAL1 (catenin alpha like 1)
- CTRB2 (chymotrypsinogen B2)
- CYP2W1 (cytochrome P450 family 2 subfamily W member 1)
- DNAH9 (dynein axonemal heavy chain 9)
- DNTTIP2 (deoxynucleotidyltransferase terminal interacting protein 2)
- DYNC2LI1 (dynein cytoplasmic 2 light intermediate chain 1)
- EDA (ectodysplasin A)
- EIF4B (eukaryotic translation initiation factor 4B)
- ELAVL1 (ELAV like RNA binding protein 1)
- EP300 (EP300 lysine acetyltransferase)
- EPOR (erythropoietin receptor)
- ERLIN1 (ER lipid raft associated 1)
- ESR1 (estrogen receptor 1)
- FASTKD5 (FASTK mitochondrial RNA regulator 5)
- FBXL12 (F-box and leucine rich repeat protein 12)
- FBXO9 (F-box protein 9)
- FOXRED2 (FAD dependent oxidoreductase domain containing 2)
- GBA3 (glucosylceramidase beta 3 (gene/pseudogene))
- GPD2 (glycerol-3-phosphate dehydrogenase 2)
- GPR22 (G protein-coupled receptor 22)
- GRID2 (glutamate ionotropic receptor delta type subunit 2)
- GTSE1 (G2 and S-phase expressed 1)
- GZMA (granzyme A)
- HEMK1 (HemK methyltransferase 1, mitochondrial release factors N(5)-glutamine)
- HNF4G (hepatocyte nuclear factor 4 gamma)
- HOMER2 (homer scaffold protein 2)
- HSD17B11 (hydroxysteroid 17-beta dehydrogenase 11)
- IGFBP1 (insulin like growth factor binding protein 1)
- ITGB5 (integrin subunit beta 5)
- ITGB6 (integrin subunit beta 6)
- JUN (Jun proto-oncogene, AP-1 transcription factor subunit)
- KIAA0753 (KIAA0753)
- LAP3 (leucine aminopeptidase 3)
- MBNL2 (muscleblind like splicing regulator 2)
- MNAT1 (MNAT1 component of CDK activating kinase)
- NOX4 (NADPH oxidase 4)
- NPHP1 (nephrocystin 1)
- NPHP4 (nephrocystin 4)
- PHKB (phosphorylase kinase regulatory subunit beta)
- PODNL1 (podocan like 1)
- PRCP (prolylcarboxypeptidase)
- PTGES (prostaglandin E synthase)
- PTK2B (protein tyrosine kinase 2 beta)
- PTMA (prothymosin alpha)
- SLC27A3 (solute carrier family 27 member 3)
- SLC5A6 (solute carrier family 5 member 6)
- SMNDC1 (survival motor neuron domain containing 1)
- SYNGR3 (synaptogyrin 3)
- TBPL1 (TATA-box binding protein like 1)
- TCERG1 (transcription elongation regulator 1)
- THAP11 (THAP domain containing 11)
- UBQLN2 (ubiquilin 2)
- UTP25 (UTP25 small subunit processome component)
- VAPB (VAMP associated protein B and C)
- WASHC3 (WASH complex subunit 3)
- XPNPEP1 (X-prolyl aminopeptidase 1)
- ZSCAN5A (zinc finger and SCAN domain containing 5A)
- ZSWIM1 (zinc finger SWIM-type containing 1)
- ZWILCH (zwilch kinetochore protein)
- ZWINT (ZW10 interacting kinetochore protein)
- ZXDB (zinc finger X-linked duplicated B)
- ZXDC (ZXD family zinc finger C)

Down-regulated or lower (58):
- PSMC6 (proteasome 26S subunit, ATPase 6)
- DHRS2 (dehydrogenase/reductase 2)
- ATXN7L1 (ataxin 7 like 1)
- CCND3 (cyclin D3)
- DYRK1B (dual specificity tyrosine phosphorylation regulated kinase 1B)
- CD320 (CD320 molecule)
- GABRR2 (gamma-aminobutyric acid type A receptor subunit rho2)
- NALF2 (NALCN channel auxiliary factor 2)
- ALDOA (aldolase, fructose-bisphosphate A)
- C2 (complement C2)
- ADK (adenosine kinase)
- ANO10 (anoctamin 10)
- COL18A1 (collagen type XVIII alpha 1 chain)
- DAXX (death domain associated protein)
- DPT (dermatopontin)
- APOOL (apolipoprotein O like)
- ACOX1 (acyl-CoA oxidase 1)
- CYP2A7 (cytochrome P450 family 2 subfamily A member 7)
- ADCY9 (adenylate cyclase 9)
- ZNHIT2 (zinc finger HIT-type containing 2)
- CYLD (CYLD lysine 63 deubiquitinase)
- CIB2 (calcium and integrin binding family member 2)
- CHRNB1 (cholinergic receptor nicotinic beta 1 subunit)
- HOXB8 (homeobox B8)
- ZNF821 (zinc finger protein 821)
- EGFR (epidermal growth factor receptor)
- GMIP (GEM interacting protein)
- RADX (RPA1 related single stranded DNA binding protein, X-linked)
- APOE (apolipoprotein E)
- CDKL3 (cyclin dependent kinase like 3)
- AGPAT1 (1-acylglycerol-3-phosphate O-acyltransferase 1)
- ZMIZ1 (zinc finger MIZ-type containing 1)
- BCAT1 (branched chain amino acid transaminase 1)
- CTTN (cortactin)
- TLE1 (TLE family member 1, transcriptional corepressor)
- CLEC16A (C-type lectin domain containing 16A)
- IFNA14 (interferon alpha 14)
- ANKRD2 (ankyrin repeat domain 2)
- ADRA1A (adrenoceptor alpha 1A)
- CD2BP2 (CD2 cytoplasmic tail binding protein 2)
- HBS1L (HBS1 like translational GTPase)
- CNOT4 (CCR4-NOT transcription complex subunit 4)
- SPRED2 (sprouty related EVH1 domain containing 2)
- XPO7 (exportin 7)
- CTSD (cathepsin D)
- ASGR1 (asialoglycoprotein receptor 1)
- BPIFA1 (BPI fold containing family A member 1)
- TUBB6 (tubulin beta 6 class V)
- ITGA2B (integrin subunit alpha 2b)
- LINC01565 (long independently transcribed non-coding RNA 1565)
- DAG1 (dystroglycan 1)
- EDNRB (endothelin receptor type B)
- HOXD10 (homeobox D10)
- ZSCAN12 (zinc finger and SCAN domain containing 12)
- DENR (density regulated re-initiation and release factor)
- FLJ11292
- COCH (cochlin)
- AP1S1 (adaptor related protein complex 1 subunit sigma 1)
